deptropine-3144
Homo sapiens, Harmonizome dataset CMAP Signatures of Differentially Expressed Genes for Small Molecules

Set type: small molecule perturbation
Association: gene-small molecule associations by differential expression of gene following small molecule perturbation
Measurement: gene expression by microarray

Increased expression (96):
- MFAP3L (microfibril associated protein 3 like)
- SLN (sarcolipin)
- CDH8 (cadherin 8)
- GAD1 (glutamate decarboxylase 1)
- NR6A1 (nuclear receptor subfamily 6 group A member 1)
- CTDNEP1 (CTD nuclear envelope phosphatase 1)
- NUCB1 (nucleobindin 1)
- TAOK2 (TAO kinase 2)
- TNC (tenascin C)
- SOCS2 (suppressor of cytokine signaling 2)
- DTNB (dystrobrevin beta)
- SCUBE3 (signal peptide, CUB domain and EGF like domain containing 3)
- IRF4 (interferon regulatory factor 4)
- ENDOD1 (endonuclease domain containing 1)
- C6 (complement C6)
- RECQL5 (RecQ like helicase 5)
- LFNG (LFNG O-fucosylpeptide 3-beta-N-acetylglucosaminyltransferase)
- USB1 (U6 snRNA biogenesis phosphodiesterase 1)
- MYL11 (myosin light chain 11)
- NUP54 (nucleoporin 54)
- CD8B (CD8 subunit beta)
- POLR2A (RNA polymerase II subunit A)
- F2RL2 (coagulation factor II thrombin receptor like 2)
- CD6 (CD6 molecule)
- DEFB1 (defensin beta 1)
- CD79B (CD79b molecule)
- TICAM1 (TIR domain containing adaptor molecule 1)
- BRD4 (bromodomain containing 4)
- RBM42 (RNA binding motif protein 42)
- CIC (capicua transcriptional repressor)
- CIDEB (cell death inducing DFFA like effector b)
- FLII (FLII actin remodeling protein)
- PPARD (peroxisome proliferator activated receptor delta)
- PALLD (palladin, cytoskeletal associated protein)
- NPAS2 (neuronal PAS domain protein 2)
- RIPOR1 (RHO family interacting cell polarization regulator 1)
- QTRT1 (queuine tRNA-ribosyltransferase catalytic subunit 1)
- CNPY4 (canopy FGF signaling regulator 4)
- C11orf16 (chromosome 11 open reading frame 16)
- RUSF1 (RUS family member 1)
- RGS14 (regulator of G protein signaling 14)
- SIX3 (SIX homeobox 3)
- IFT140 (intraflagellar transport 140)
- CMKLR2 (chemerin chemokine-like receptor 2)
- ABCD1 (ATP binding cassette subfamily D member 1)
- TNFRSF11A (TNF receptor superfamily member 11a)
- CARM1 (coactivator associated arginine methyltransferase 1)
- DHRS12 (dehydrogenase/reductase 12)
- RDH5 (retinol dehydrogenase 5)
- VPS41 (VPS41 subunit of HOPS complex)
- OBSL1 (obscurin like cytoskeletal adaptor 1)
- POU2F2 (POU class 2 homeobox 2)
- IL27RA (interleukin 27 receptor subunit alpha)
- ZNF696 (zinc finger protein 696)
- DPEP2 (dipeptidase 2)
- KLF3 (KLF transcription factor 3)
- MAP2K7 (mitogen-activated protein kinase kinase 7)
- SLC17A7 (solute carrier family 17 member 7)
- F12 (coagulation factor XII)
- LIPG (lipase G, endothelial type)
- SMARCA4 (SWI/SNF related BAF chromatin remodeling complex subunit ATPase 4)
- NR2F2 (nuclear receptor subfamily 2 group F member 2)
- ATF5 (activating transcription factor 5)
- HLA-DPB1 (major histocompatibility complex, class II, DP beta 1)
- MTCL1 (microtubule crosslinking factor 1)
- SLC6A13 (solute carrier family 6 member 13)
- TLN1 (talin 1)
- RIBC2 (RIB43A domain with coiled-coils 2)
- CTC1 (CST telomere replication complex component 1)
- BNC2 (basonuclin zinc finger protein 2)
- RIF1 (replication timing regulatory factor 1)
- SFI1 (SFI1 centrin binding protein)
- CGA (glycoprotein hormones, alpha polypeptide)
- LSM4 (LSM4 homolog, U6 small nuclear RNA and mRNA degradation associated)
- PLPPR1 (phospholipid phosphatase related 1)
- TRD (T cell receptor delta locus)
- NEURL1 (neuralized E3 ubiquitin protein ligase 1)
- ZNF580 (zinc finger protein 580)
- CYLD (CYLD lysine 63 deubiquitinase)
- RPRD2 (regulation of nuclear pre-mRNA domain containing 2)
- CRABP2 (cellular retinoic acid binding protein 2)
- PRSS53 (serine protease 53)
- ZNF324 (zinc finger protein 324)
- NCAM1 (neural cell adhesion molecule 1)
- FBXL18 (F-box and leucine rich repeat protein 18)
- UNC119 (unc-119 lipid binding chaperone)
- KHSRP (KH-type splicing regulatory protein)
- MUC1 (mucin 1, cell surface associated)
- EPHB4 (EPH receptor B4)
- DNM1 (dynamin 1)
- DUSP8 (dual specificity phosphatase 8)
- BTF3P11 (basic transcription factor 3 pseudogene 11)
- OTUB1 (OTU deubiquitinase, ubiquitin aldehyde binding 1)
- RNF6 (ring finger protein 6)
- STAG3L1 (STAG3 cohesin complex component like 1 (pseudogene))
- ATP8B1 (ATPase phospholipid transporting 8B1)

Decreased expression (98):
- ABHD17B (abhydrolase domain containing 17B, depalmitoylase)
- ACP3 (acid phosphatase 3)
- ADAM10 (ADAM metallopeptidase domain 10)
- ANKFY1 (ankyrin repeat and FYVE domain containing 1)
- ASPSCR1 (ASPSCR1 tether for SLC2A4, UBX domain containing)
- AURKB (aurora kinase B)
- B3GNT2 (UDP-GlcNAc:betaGal beta-1,3-N-acetylglucosaminyltransferase 2)
- BRIP1 (BRCA1 interacting DNA helicase 1)
- CBL (Cbl proto-oncogene)
- CCNL2 (cyclin L2)
- CDC37 (cell division cycle 37, HSP90 cochaperone)
- CDKN2D (cyclin dependent kinase inhibitor 2D)
- CHM (CHM Rab escort protein)
- CORO1C (coronin 1C)
- CWF19L1 (CWF19 like cell cycle control factor 1)
- DARS2 (aspartyl-tRNA synthetase 2, mitochondrial)
- DNAL4 (dynein axonemal light chain 4)
- DNMT3B (DNA methyltransferase 3 beta)
- EIF2S3 (eukaryotic translation initiation factor 2 subunit gamma)
- ELP5 (elongator acetyltransferase complex subunit 5)
- EML4 (EMAP like 4)
- EPHX1 (epoxide hydrolase 1)
- ERCC6 (ERCC excision repair 6, chromatin remodeling factor)
- EXOC5 (exocyst complex component 5)
- FKBP5 (FKBP prolyl isomerase 5)
- GABPA (GA binding protein transcription factor subunit alpha)
- GK3 (glycerol kinase 3)
- GNA13 (G protein subunit alpha 13)
- GNG7 (G protein subunit gamma 7)
- GTF2I (general transcription factor IIi)
- GTF3C4 (general transcription factor IIIC subunit 4)
- GUF1 (GTP binding elongation factor GUF1)
- H2BC10 (H2B clustered histone 10)
- HACD3 (3-hydroxyacyl-CoA dehydratase 3)
- HEMK2 (HemK methyltransferase 2, ETF1 glutamine and histone H4 lysine)
- IDI2-AS1 (IDI2 antisense RNA 1)
- IFIT2 (interferon induced protein with tetratricopeptide repeats 2)
- IKZF5 (IKAROS family zinc finger 5)
- IPO8 (importin 8)
- KCTD20 (potassium channel tetramerization domain containing 20)
- LILRB4 (leukocyte immunoglobulin like receptor B4)
- LMAN1 (lectin, mannose binding 1)
- MAP3K2 (mitogen-activated protein kinase kinase kinase 2)
- MBIP (MAP3K12 binding inhibitory protein 1)
- MBTPS2 (membrane bound transcription factor peptidase, site 2)
- MFSD6 (major facilitator superfamily domain containing 6)
- MOCS3 (molybdenum cofactor synthesis 3)
- MPDU1 (mannose-P-dolichol utilization defect 1)
- MUL1 (mitochondrial E3 ubiquitin protein ligase 1)
- NEAT1 (nuclear paraspeckle assembly transcript 1)
- NFKBIL1 (NFKB inhibitor like 1)
- NMD3 (NMD3 ribosome export adaptor)
- ODF2 (outer dense fiber of sperm tails 2)
- OSGEPL1 (O-sialoglycoprotein endopeptidase like 1)
- PDK1 (pyruvate dehydrogenase kinase 1)
- PGGT1B (protein geranylgeranyltransferase type I subunit beta)
- POLR1F (RNA polymerase I subunit F)
- POLR2J2 (RNA polymerase II subunit J2)
- PPM1E (protein phosphatase, Mg2+/Mn2+ dependent 1E)
- PSAT1 (phosphoserine aminotransferase 1)
- PSMC3 (proteasome 26S subunit, ATPase 3)
- R3HCC1L (R3H domain and coiled-coil containing 1 like)
- RFXAP (regulatory factor X associated protein)
- RIPK1 (receptor interacting serine/threonine kinase 1)
- RNF122 (ring finger protein 122)
- RPE (ribulose-5-phosphate-3-epimerase)
- SALL2 (spalt like transcription factor 2)
- SCYL2 (SCY1 like pseudokinase 2)
- SENP7 (SUMO specific peptidase 7)
- SERPINB10 (serpin family B member 10)
- SGMS1 (sphingomyelin synthase 1)
- SGPP1 (sphingosine-1-phosphate phosphatase 1)
- SLC16A4 (solute carrier family 16 member 4)
- SLC25A40 (solute carrier family 25 member 40)
- SLC35H1 (solute carrier family 35 member H1)
- SMG9 (SMG9 nonsense mediated mRNA decay factor)
- SNRPN (small nuclear ribonucleoprotein polypeptide N)
- SP1 (Sp1 transcription factor)
- ST8SIA4 (ST8 alpha-N-acetyl-neuraminide alpha-2,8-sialyltransferase 4)
- SYNC (syncoilin, intermediate filament protein)
- TGFBR1 (transforming growth factor beta receptor 1)
- TLR4 (toll like receptor 4)
- TLR8 (toll like receptor 8)
- TMEM230 (transmembrane protein 230)
- TMEM50B (transmembrane protein 50B)
- TNFRSF10D (TNF receptor superfamily member 10d)
- TNFSF14 (TNF superfamily member 14)
- TOMM22 (translocase of outer mitochondrial membrane 22)
- TRIM25 (tripartite motif containing 25)
- TWSG1 (twisted gastrulation BMP signaling modulator 1)
- UTRN (utrophin)
- YY2 (YY2 transcription factor)
- ZNF155 (zinc finger protein 155)
- ZNF225 (zinc finger protein 225)
- ZNF227 (zinc finger protein 227)
- ZNF253 (zinc finger protein 253)
- ZNF480 (zinc finger protein 480)
- ZNF510 (zinc finger protein 510)
